ATRX
Homo sapiens, Harmonizome dataset CM4AI KOLF21J CRISPRi Gene Perturbation Atlas

alpha thalassemia/mental retardation syndrome X-linked. The protein encoded by this gene contains an ATPase/helicase domain, and thus it belongs to the SWI/SNF family of chromatin remodeling proteins. This protein is found to undergo cell cycle-dependent phosphorylation, which regulates its nuclear matrix and chromatin association, and suggests its involvement in the gene regulation at interphase and chromosomal segregation in mitosis. Mutations in this gene are associated with an X-linked mental retardation (XLMR) syndrome most often accompanied by alpha-thalassemia (ATRX) syndrome. These mutations have been shown to cause diverse changes in the pattern of DNA methylation, which may provide a link between chromatin remodeling, DNA methylation, and gene expression in developmental processes. Multiple alternatively spliced transcript variants encoding distinct isoforms have been reported. [provided by RefSeq, Aug 2013] (NCBI Entrez Gene Database, 546)

Set type: gene perturbation
Association: gene-gene perturbation associations by differential expression of gene A following perturbation of gene B
Measurement: gene expression by RNA-seq

Increased expression (315):
LILRA6, SLC25A41, SKOR2, CDKN2B, GJB5, AADACL2, UCP3, MTTP, SLC22A13, LYVE1, NEU4, HCRTR2, SP7, AFM, IL5RA, DDN, MAP3K7CL, SLC5A9, COLEC10, MS4A4E, ADGRE1, CELF6, TXNDC2, AKR1C2, UGT1A6,
PON1, RAX, ZNF467, ARHGEF15, PTGER4, GNAT3, CPLX4, ASGR2, ETV2, AIPL1, CYP7A1, ABCA6, GPAT2, SPAG6, CCDC87, CCDC83, EBI3, OR5A1, GALR2, TRPC5OS, TAS2R13, UBA7, CRX, HEPACAM2, FABP12,
F2, TMEM121, COL15A1, WNT8A, SPINK14, CABS1, TBATA, DIO1, KRTAP13-4, CD96, SPMAP2L, SPATS1, ZAR1, RAG1, CAPN9, GPR35, ADGRG7, FMOD, C9orf43, TMPRSS7, SRPK3, WNT16, SPATA25, SEPTIN14, SQOR,
SMIM36, SPMIP1, CD8B2, RHEX, TMEM238L, PEAK3, MUCL3, TMEM225B, GARIN6, H2BW1, CFAP206, SPDYE9, DUSP29, LOC124900192, KHDC1L, DYNLRB2, C3orf80, CCDC13, FOXD4, ATP13A5, KLF17, CYP26C1, FRMD7, SYCP2, COL19A1,
SIX6, CST11, COL20A1, IL5, TFEC, BHLHA9, MS4A5, DLK2, BEST3, LGSN, GPR85, SHC4, IL1R2, VCX3A, CAPN8, CACNG2, ESR1, PDE1B, ABCC9, CLCA1, NUTM2F, AKNAD1, ABCA13, PRR15L, ALOX5AP,
CSF3R, HPX, WFDC5, NUTM2G, POU3F2, HKDC1, FGF10, C8orf89, TEKT5, SEC14L3, ROM1, ADGRF1, P2RY13, TBXA2R, PCDHGB2, SPRN, CABP5, NIM1K, NPIPB15, BRDT, PCDHGB4, FNDC5, FNDC1, A3GALT2, CLEC7A,
SMIM22, ZP2, SPATA32, TMEM150B, CPZ, DGCR6, P2RX7, BTNL9, COPS7B, AMIGO1, CCDC159, ITGA8, FRMPD2, OR51I2, NCR3, RGS8, MMP13, TMEM215, FAIM2, MRLN, OTP, TM4SF19, WNT4, CNGB1, DRC1,
MS4A12, STH, MNX1, OTOGL, SIGLEC15, ANKRD53, PLA2G12B, FGR, MSLN, KLHDC1, MAPK8IP2, B4GALNT1, DLX3, VAV1, COQ2, H1-2, EML3, CHD7, ORM2, BBS9, KDM6A, ZNF398, FAM20B, PARP11, CITED4,
ANKRD13C, ESYT2, COG8, EPHB1, BLM, TMEM51, CLN6, CKMT2, ECHDC2, STARD4, KEAP1, SH3KBP1, SLC9C1, KITLG, INPP5F, SH3BGRL3, SPATA9, CAPN3, RUMY3, CCDC158, CTSO, ZCCHC18, HTR2C, CNTNAP4, PCDHGA12,
CYTIP, ORMDL2, DISP2, LAMP3, OXCT2, TP53, PTX3, SURF2, ACOT1, GATB, UBR2, CDK5R1, HS3ST3B1, COG1, HNRNPUL1, PMPCB, E2F8, KIF25, DTYMK, FZD2, AMFR, CHD4, ATP10B, BCL2L2, GPX7,
RPL4, CACNA1H, SETD9, SACK1D, THUMPD3, STK26, MAL2, ZBTB7B, CHST11, CCDC28A, BST2, FCGRT, ZDHHC7, EFR3A, KRTCAP2, ETV5, FKBP15, TGFBR2, PPP6R1, TK1, POLR2J3, SRF, ZBTB35, RNF19A, DVL1,
C6orf47, FLOT2, HMX2, RAMAC, BTN2A1, ADAMTS17, ATN1, CCDC90B, AVEN, NHLH2, TCEAL5, SLC47A2, AGBL4, CDC42EP5, RRP12, SPTLC3, GTF2E1, IDS, XKR7, MBIP, GDF15, MDK, PLXNB1, PHF21B, RPS6KA3,
SERPINE1, SF3B1, OCLN, NUP210, NXT2, AARSD1, VPS11, ADAMTS2, TOMM40L, PLCB1, REXO1, DCAF10, TMEFF2, PRPF18, TMEM161A

Decreased expression (134):
- RAMP3 (receptor activity modifying protein 3)
- IGSF10 (immunoglobulin superfamily member 10)
- MIXL1 (Mix paired-like homeobox)
- TMEM221 (transmembrane protein 221)
- TMEM233 (transmembrane protein 233)
- TIMP2 (TIMP metallopeptidase inhibitor 2)
- FYB2 (FYN binding protein 2)
- NTNG2 (netrin G2)
- H4C11 (H4 clustered histone 11)
- ERC1 (ELKS/RAB6-interacting/CAST family member 1)
- KANK4 (KN motif and ankyrin repeat domains 4)
- SPINT4 (serine peptidase inhibitor, Kunitz type 4)
- ESPNL (espin like)
- GCKR (glucokinase regulator)
- CD52 (CD52 molecule)
- SLC52A1 (solute carrier family 52 member 1)
- SCT (secretin)
- ALAS2 (5'-aminolevulinate synthase 2)
- YY2 (YY2 transcription factor)
- CRLF2 (cytokine receptor like factor 2)
- LINC02798 (long independently transcribed non-coding RNA 2798)
- SLC17A6 (solute carrier family 17 member 6)
- CHAD (chondroadherin)
- OR14A16 (olfactory receptor family 14 subfamily A member 16)
- OPTC (opticin)
- PNMA8B (PNMA family member 8B)
- ACTA2 (actin alpha 2, smooth muscle)
- HES2 (hes family bHLH transcription factor 2)
- DDTL (D-dopachrome tautomerase like)
- CD40 (CD40 molecule)
- CD8B (CD8 subunit beta)
- ERVFRD-1 (endogenous retrovirus group FRD member 1, envelope)
- NPIPA5 (nuclear pore complex interacting protein family member A5)
- ZNF623 (zinc finger protein 623)
- SLC4A5 (solute carrier family 4 member 5)
- NDUFAF1 (NADH:ubiquinone oxidoreductase complex assembly factor 1)
- NKAIN4 (sodium/potassium transporting ATPase interacting 4)
- ATRX (ATRX chromatin remodeler)
- ZNF496 (zinc finger protein 496)
- MOAP1 (modulator of apoptosis 1)
- LOC728743 (zinc finger domain-containing protein LOC728743)
- LBH (LBH regulator of Wnt signaling pathway)
- TMEM127 (transmembrane protein 127)
- HEYL (hes related family bHLH transcription factor with YRPW motif like)
- FOXM1 (forkhead box M1)
- CCDC142 (coiled-coil domain containing 142)
- PAIP2B (poly(A) binding protein interacting protein 2B)
- PLXNB2 (plexin B2)
- GABARAP (GABA type A receptor-associated protein)
- LAPTM4A (lysosomal protein transmembrane 4 alpha)
- GLIPR1 (GLI pathogenesis related 1)
- GREM2 (gremlin 2, DAN family BMP antagonist)
- COL7A1 (collagen type VII alpha 1 chain)
- EPB41L2 (erythrocyte membrane protein band 4.1 like 2)
- CCDC125 (coiled-coil domain containing 125)
- SCD5 (stearoyl-CoA desaturase 5)
- PLPPR1 (phospholipid phosphatase related 1)
- CETN2 (centrin 2)
- ZNF254 (zinc finger protein 254)
- MAP1LC3A (microtubule associated protein 1 light chain 3 alpha)
- SCML2 (Scm polycomb group protein like 2)
- ZNF432 (zinc finger protein 432)
- C1QTNF3 (C1q and TNF related 3)
- ACCS (1-aminocyclopropane-1-carboxylate synthase homolog (inactive))
- EIF4A2 (eukaryotic translation initiation factor 4A2)
- UBA5 (ubiquitin like modifier activating enzyme 5)
- MCF2 (MCF.2 cell line derived transforming sequence)
- SLC16A7 (solute carrier family 16 member 7)
- LIF (LIF interleukin 6 family cytokine)
- LOC114841035 (uncharacterized LOC114841035)
- CFD (complement factor D)
- INTS4 (integrator complex subunit 4)
- SNX14 (sorting nexin 14)
- DOK5 (docking protein 5)
- SLC25A22 (solute carrier family 25 member 22)
- ARF4 (ARF GTPase 4)
- SEC24A (SEC24 homolog A, COPII component)
- ZNF845 (zinc finger protein 845)
- C6orf132 (chromosome 6 open reading frame 132)
- NPM3 (nucleophosmin/nucleoplasmin 3)
- NDUFA5 (NADH:ubiquinone oxidoreductase subunit A5)
- ZYG11B (zyg-11 family member B, cell cycle regulator)
- BEST2 (bestrophin 2)
- SHTN1 (shootin 1)
- MRPS34 (mitochondrial ribosomal protein S34)
- ZC3H12A (zinc finger CCCH-type containing 12A)
- CATSPERQ (catsper channel auxiliary subunit theta)
- PCDHGB7 (protocadherin gamma subfamily B, 7)
- NACAD (NAC alpha domain containing)
- STOML2 (stomatin like 2)
- SANBR (SANT and BTB domain regulator of CSR)
- GOLT1A (golgi transport 1A)
- FRAS1 (Fraser extracellular matrix complex subunit 1)
- ZNF500 (zinc finger protein 500)
- TMED10 (transmembrane p24 trafficking protein 10)
- PHF5A (PHD finger protein 5A)
- SH3BP1 (SH3 domain binding protein 1)
- DNAJB14 (DnaJ heat shock protein family (Hsp40) member B14)
- ATP1B2 (ATPase Na+/K+ transporting subunit beta 2)
- SLC16A9 (solute carrier family 16 member 9)
- TMEM253 (transmembrane protein 253)
- RABEPK (Rab9 effector protein with kelch motifs)
- TMEM11 (transmembrane protein 11)
- CD2AP (CD2 associated protein)
- ITGA3 (integrin subunit alpha 3)
- CKAP2 (cytoskeleton associated protein 2)
- ZNF592 (zinc finger protein 592)
- SULT1C2 (sulfotransferase family 1C member 2)
- RHBG (Rh family B glycoprotein)
- COL25A1 (collagen type XXV alpha 1 chain)
- FBXO27 (F-box protein 27)
- AFAP1L2 (actin filament associated protein 1 like 2)
- ZNF850 (zinc finger protein 850)
- SMAD6 (SMAD family member 6)
- APLP2 (amyloid beta precursor like protein 2)
- PNMA6A (PNMA family member 6A)
- FGFR1OP2 (FGFR1 oncogene partner 2)
- DIABLO (diablo IAP-binding mitochondrial protein)
- RPL13 (ribosomal protein L13)
- OMD (osteomodulin)
- JTB (jumping translocation breakpoint)
- ACAA1 (acetyl-CoA acyltransferase 1)
- AKAP11 (A-kinase anchoring protein 11)
- SLC4A8 (solute carrier family 4 member 8)
- GTF2A2 (general transcription factor IIA subunit 2)
- NFIC (nuclear factor I C)
- CUL1 (cullin 1)
- ZBTB20 (zinc finger and BTB domain containing 20)
- CALML4 (calmodulin like 4)
- AASS (aminoadipate-semialdehyde synthase)
- IFT57 (intraflagellar transport 57)
- CECR2 (CECR2 histone acetyl-lysine reader)
- CLPSL2 (colipase like 2)
- ARL9 (ARF like GTPase 9)
